Ikzf1 KO mouse GSE46093 sample 2547
Mus musculus, Enrichr library Gene Perturbations from GEO

Study: GSE46093
Set type: genes differentially expressed after knockdown, knockout, mutation or overexpression of the named gene
Resource: http://www.ncbi.nlm.nih.gov/geo/

Up-regulated or higher (439):
2310030G06Rik, 4930426L09Rik, 5730471H19Rik, A930003A15Rik, Abca1, Abcg1, Abcg2, Abi2, Abtb3, Acan, Acox1, Acy3, Adgre5, Adgrl2, Adss1, Agl, AI607873, Ajuba, Alcam, Aldh1l1, Alox5ap, Anxa5, Ap1g2, Apbb2, Apoe,
Arhgap21, Arhgap5, Arhgef12, Arhgef5, Arpin, Arsi, Asph, Atp10a, Atp2b4, B230217C12Rik, B3gnt5, B4galt4, B930036N10Rik, Bace1, Baiap2, Bbs4, BC028528, BC147527, Bcl6, Bex1, Bex6, Blvrb, C1qtnf12, C2cd2, Cacnb3,
Cacng4, Capn11, Ccdc141, Cd200, Cd3d, Cd4, Cd81, Cdc42ep4, Cdkl5, Cdkn1a, Ceacam1, Cldn12, Cldn4, Clec11a, Cmpk2, Cmtm3, Cntnap2, Coro2b, Cox6b2, Crppa, Ctdsp2, Ctdspl, Ctnna1, Ctnnd1, Cttn,
Cyfip1, Cyp2j6, Cyp4f16, Cyria, Cysltr1, Cyth4, D830030K20Rik, Ddit4, Ddx3y, Ddx60, Dennd2c, Deptor, Dgkg, Dhx58, Dio2, Dkkl1, Dock1, Dock7, Drc12, Dstyk, Efemp2, Eif2ak2, Eif2s3y, Eif4ebp1, Emilin1,
Emp1, Enc1, Eng, Entpd1, Epb41l5, Ephx1, Erbb3, Fam163b, Fgd1, Fjx1, Flrt1, Fosb, Frmd4a, FUT10, Fyn, Fzd7, Gab1, Gbp2, Gbp5, Gfi1b, Gfpt2, Gkap1, Gm10340, Gm10406, Gm10409,
Gm12250, Gm13033, Gm13375, Gm2237, Gm2897, Gm3020, Gm3173, Gm3373, Gm3500, Gm3636, Gm3667, Gm3739, Gm4371, Gm5458, Gm5796, Gmpr, Gpr146, Gpr162, Gpr83, Gprc5b, Gpx8, Gria2, Grn, Gsap, Gstm1,
Gstt3, H19, H1f0, Hbegf, Hes1, Hfe, Hhat, Hhipl2, Hmbox1, Hsd17b11, Hspa1b, Ica1, Ier2, Ier3, Ifi203, Ifi208, Ifi213, Ifi27, Ifi27l2a, Ifi44, Ifih1, Ifit1, Ifitm2, Ifitm3, Igf1r,
Igfbp4, Igll1, Igsf10, Iigp1b, Iigp1c, Ikzf3, Il12a, Il6st, Inka1, Inpp1, Iqgap3, Irf7, Irf9, Irgm1, Irgm2, Irs1, Isg15, Isg20, Itga5, Itga6, Itga9, Kansl1l, Kcnj14, Khk, Kif13a,
Kirrel1, Lamb2, Laptm4b, Layn, Ldaf1, Ldlrad3, Ldlrap1, Lfng, Lhpp, Lipo1, Lmcd1, Lrig1, Lrp1, Lrrc23, Lrrc49, Lsr, Ltbr, Lxn, Ly6a, Ly6c1, Lyz2, Maged1, Mansc1, Marveld1, Matn2,
Mcub, Mdfi, Mib1, Mindy1, Mir26a-2, Mir675, Mpzl2, Msantd3, Mx2, Myh10, Myo10, Myo1b, Myof, Myzap, Nab2, Ncf2, Nckap1, Ndrg1, Nf1, Nfam1, Ninj1, Nlrp1a, Nmb, Noxo1, Nphs2,
Nqo1, Nr4a1, Nr4a3, Nsg1, Nynrin, Oas1a, Oas1b, Oas2, Oas3, Oasl2, Ociad2, Olfml3, Ophn1, Id3, Orai3, P3h3, Parp12, Parp14, Parp16, Pck2, Pcyt1a, Pde2a, Pdgfrb, Peli2, Phactr2,
Phf11c, Phlda1, Phldb1, Pimreg, Pip4p2, Pitpnm2, Pak1, Pkn3, Plcl1, Pld2, Plekhf1, Plekhg3, Plk2, Plpp2, Plpp3, Plxdc1, Plxnb2, Plxnd1, Pmaip1, Pon3, Ppic, Ppp1r9b, Prkra, Pros1, Psrc1,
Ptgfrn, Ptgr1, Ptgs2, Ptk7, Ptpn14, Pxylp1, R74862, Rab34, Rag2, Raph1, Rasgef1b, Rassf8, Rbfox2, Rbms2, Rbpms, Rcor3, Rdh10, Renbp, Rgcc, Rgl1, Rgs10, Rgs3, Rhoj, Rilpl2, Rnd1,
Zfp36, Rnu7, Rny3, Rps6kc1, Rsad2, Rsu1, Rtp4, Rxra, S100a1, Sav1, Scn2b, Scn4b, Sdc1, Sema7a, Septin8, Serpinb6b, Sertad4, Sik1, Skil, Slc17a9, Slc27a2, Slc31a2, Slc39a4, Slc44a1, Slc7a11,
Slfn2, Slfn8, Slfn9, Snord58b, Snord87, Sntb2, Snx33, Socs2, Sp140, Spata6, Spin4, Spred1, Spry2, Srgap2, St6galnac3, St7l, Stc1, Stk3, Ston1, Syde1, Syt13, Syt14, Tbc1d4, Tbx21, Tbxa2r,
Tceal1, Tceal8, Tcf4, Tdrd5, Tfe3, Tgtp1, Thrb, Tifab, Tmcc1, Tmem132a, Tmem176a, Tmem176b, Tmem65, Tmt1a3, Tnf, Tnfsf11, Tnfsf9, Tnip2, Tns3, Tor3a, Tpd52, Trf, Trib1, Trim30a, Trim30d,
Trim6, Trip6, Tsc22d1, Tspan2, Tst, Ttbk2, Tulp3, Uaca, Ube2l6, Upk1b, Usp18, Uty, Vash2, Vav3, Vcl, Vipr2, Vkorc1, Vmn2r93, Vwce, Wasf1, Wdfy4, Wls, Wscd1, Wwc2, Xaf1,
Ypel2, Zc3h12c, Zcchc24, Zcchc3, Zfp111, Zfp229, Zfp365, Zfp385a, Zfp455, Zfp820, Zfp931, Zfp945, Zfp947, Zfp948

Down-regulated or lower (161):
Celf2, Spns3, Cd59a, Il2ra, Tmsb10, H2-Ob, Mir128-1, Fis1, Dennd3, Hmgcr, Insig1, Tubb2b, Gm4884, 1700048O20Rik, Lonrf1, Rasa4, Mvd, Cd72, Runx3, Ina, Rab19, Cd8a, Fam72a, Bbln, Cd74,
Il4ra, Cd53, Psd4, Cdh1, Slc15a2, Tes, Fdft1, Serpine2, Trib2, Mei4, Cd44, Rab33a, Kmo, Ccr4, Hmgcs1, Snx10, Ccr9, Cd52, Il12rb2, Hcst, Gimap6, Ctse, Slc14a1, F2r, Atp8b4,
Fanci, Clec12a, Mrgpre, Gpr65, Il7r, Itgae, Mir181b-1, Lifr, Mir181a-1, 4930465K10Rik, Rab37, Nkg7, Got1, Arhgap26, Plcg2, Prelid2, Idi1, Pla2g4c, H2-Q2, Akr1c13, Cd93, Epcam, Arap2, Kdm7a, Prag1,
Slc17a4, Acot5, Tubb2a-ps2, Mir301, Xlr, Mzb1, Mtrr, Ehd3, Rnf125, Mfsd8, Cpa3, Ctla4, Samsn1, Cyp39a1, Fdps, Dnai4, Arid5b, Fabp5, Vamp4, Slc25a53, Sorl1, Tspan9, Plaat3, Xlr3b, P2ry10b,
Aim2, Tamalin, Rasgrf2, Serpini1, Slc37a3, Slc9a9, Clcn5, Rgs18, Cd2, Batf, St6galnac1, H2-Aa, Blk, Sstr2, Card6, Mfsd2a, Trgv1, Itga4, Mir16-1, Prr13, Tox2, Klhl4, Zmat5, Cd69, Bcl11a,
Atp1b1, Rgs1, Nefh, Vdr, Colq, Dynlt5, Dclk2, Mcoln3, Cyp51, AW112010, Zcwpw1, Pglyrp2, Bcat1, Padi2, Lpar2, Ms4a4b, Xist, Coxfa4l3, Il12rb1, Tespa1, Scin, Cysltr2, Tubb2a, Lncpint, Rap1gap2,
Rftn1, Msmo1, Fignl1, Hmgcs2, Slc2a3, Adgrg3, Lss, Itgb2, Scart2, Gimap7, Ppm1l
